Rucaparib (phosphate)_HT-29
Homo sapiens, Harmonizome dataset Tahoe Therapeutics Tahoe 100M Perturbation Atlas

Rucaparib (phosphate) perturbation in HT-29 cell line (Tahoe Therapeutics)

Set type: drug perturbation
Association: gene-drug perturbation associations by differential expression of gene following drug perturbation
Measurement: gene expression by RNA-seq

Increased expression (100):
- FTH1 (ferritin heavy chain 1)
- SLC2A1 (solute carrier family 2 member 1)
- SAMD12 (sterile alpha motif domain containing 12)
- AHNAK (AHNAK nucleoprotein)
- ANXA2 (annexin A2)
- KMT2C (lysine methyltransferase 2C)
- VEGFA (vascular endothelial growth factor A)
- MAL2 (mal, T cell differentiation protein 2)
- DSCAM (DS cell adhesion molecule)
- SQSTM1 (sequestosome 1)
- CYP3A5 (cytochrome P450 family 3 subfamily A member 5)
- SMAD3 (SMAD family member 3)
- FNDC3B (fibronectin type III domain containing 3B)
- EIF4G2 (eukaryotic translation initiation factor 4 gamma 2)
- EXT1 (exostosin glycosyltransferase 1)
- NDRG1 (N-myc downstream regulated 1)
- PABPC1 (poly(A) binding protein cytoplasmic 1)
- MBNL1 (muscleblind like splicing regulator 1)
- GMDS (GDP-mannose 4,6-dehydratase)
- KRT18 (keratin 18)
- MYH14 (myosin heavy chain 14)
- SLC12A2 (solute carrier family 12 member 2)
- AGAP1 (ArfGAP with GTPase domain, ankyrin repeat and PH domain 1)
- EPS8 (EGFR pathway substrate 8, signaling adaptor)
- PTK2 (protein tyrosine kinase 2)
- KRT8 (keratin 8)
- FAT1 (FAT atypical cadherin 1)
- EEF1A1 (eukaryotic translation elongation factor 1 alpha 1)
- GFPT1 (glutamine--fructose-6-phosphate transaminase 1)
- TJP1 (tight junction protein 1)
- BIRC6 (baculoviral IAP repeat containing 6)
- KDM6A (lysine demethylase 6A)
- KDM2A (lysine demethylase 2A)
- SPTBN1 (spectrin beta, non-erythrocytic 1)
- ST3GAL1 (ST3 beta-galactoside alpha-2,3-sialyltransferase 1)
- TMEM65 (transmembrane protein 65)
- ATXN1 (ataxin 1)
- ABTB2 (ankyrin repeat and BTB domain containing 2)
- CALU (calumenin)
- IFRD1 (interferon related developmental regulator 1)
- MYO1E (myosin IE)
- SLC45A4 (solute carrier family 45 member 4)
- ARHGEF12 (Rho guanine nucleotide exchange factor 12)
- HNRNPA2B1 (heterogeneous nuclear ribonucleoprotein A2/B1)
- NECTIN2 (nectin cell adhesion molecule 2)
- MUC5AC (mucin 5AC, oligomeric mucus/gel-forming)
- PATJ (PATJ crumbs cell polarity complex component)
- MYH9 (myosin heavy chain 9)
- PTPRK (protein tyrosine phosphatase receptor type K)
- TRPS1 (transcriptional repressor GATA binding 1)
- BCL2L1 (BCL2 like 1)
- ANXA11 (annexin A11)
- HUWE1 (HECT, UBA and WWE domain containing E3 ubiquitin protein ligase 1)
- CTBP2 (C-terminal binding protein 2)
- FNIP1 (folliculin interacting protein 1)
- PTPN12 (protein tyrosine phosphatase non-receptor type 12)
- ARHGEF28 (Rho guanine nucleotide exchange factor 28)
- PDLIM5 (PDZ and LIM domain 5)
- PEAK1 (pseudopodium enriched atypical kinase 1)
- PICALM (phosphatidylinositol binding clathrin assembly protein)
- CCSER1 (coiled-coil serine rich protein 1)
- ARHGAP23 (Rho GTPase activating protein 23)
- P4HB (prolyl 4-hydroxylase subunit beta)
- GSK3B (glycogen synthase kinase 3 beta)
- MGAT5 (alpha-1,6-mannosylglycoprotein 6-beta-N-acetylglucosaminyltransferase)
- PPP1R15A (protein phosphatase 1 regulatory subunit 15A)
- SLC7A11 (solute carrier family 7 member 11)
- AFF1 (ALF transcription elongation factor 1)
- CCNL1 (cyclin L1)
- CD55 (CD55 molecule (Cromer blood group))
- TPM3 (tropomyosin 3)
- LRBA (LPS responsive beige-like anchor protein)
- ERBIN (erbb2 interacting protein)
- AKAP13 (A-kinase anchoring protein 13)
- KRT20 (keratin 20)
- ARHGAP32 (Rho GTPase activating protein 32)
- EEF2 (eukaryotic translation elongation factor 2)
- MYO5B (myosin VB)
- PKP4 (plakophilin 4)
- ZSWIM6 (zinc finger SWIM-type containing 6)
- FLNB (filamin B)
- NUP98 (nucleoporin 98 and 96 precursor)
- ARHGAP26 (Rho GTPase activating protein 26)
- MAML3 (mastermind like transcriptional coactivator 3)
- LMO7 (LIM domain 7)
- RAB1A (RAB1A, member RAS oncogene family)
- AFDN (afadin, adherens junction formation factor)
- SRRM2 (serine/arginine repetitive matrix 2)
- TRAPPC9 (trafficking protein particle complex subunit 9)
- IGF2BP2 (insulin like growth factor 2 mRNA binding protein 2)
- IARS1 (isoleucyl-tRNA synthetase 1)
- SND1 (staphylococcal nuclease and tudor domain containing 1)
- VMP1 (vacuole membrane protein 1)
- PSPC1 (paraspeckle component 1)
- PDZD8 (PDZ domain containing 8)
- SNTB1 (syntrophin beta 1)
- HSPA8 (heat shock protein family A (Hsp70) member 8)
- SLTM (SAFB like transcription modulator)
- EHF (ETS homologous factor)
- ZFAND3 (zinc finger AN1-type containing 3)

Decreased expression (100):
FTL TPT1 RPLP1 HSPA5 TMSB10 PTMA HSP90B1 RPS24 RPS6 RPS19 GAPDH RPL31 RPS5 RPL34 RPL27A RPL23 RPS23 RPLP0 MYL12A S100A10 VIM RAD21 RPL36A RPL12 RPL9
RPS16 RPLP2 RPS21 CALM2 RPS25 RPL32 RPL19 EIF1 PGK1 RPS20 YWHAZ YWHAB RPL8 GNAS GCC2 RPL35A AGR2 PNRC1 EEF1D BTG1 CALM1 RPS4X CCT4 UQCRB VDAC1
RPS11 HSP90AA1 HMGB1 RPL7 LYZ SERINC3 CCNI RPL38 ARPC2 CCT6A HNRNPH1 WSB1 RPL11 UBA52 RPS10 UQCRQ DEK HNRNPK MATR3 NACA KHDRBS1 LMNA UQCRH RAB2A GSTP1
HDLBP RPL7A MT2A WDR45B RPS17 ATP5F1E ATP5MG SLC25A5 C11orf58 NFE2L2 IER3 BLTP2 LOC102724023 PSMA7 PPIG LMAN1 DCAF7 STARD4 CDC27 RPL4 ZC3HAV1 NPEPPS DDX17 FAU ANXA7
